Organism: Homo sapiens
Source: Harmonizome dataset CM4AI KOLF21J CRISPRi Gene Perturbation Atlas
Set type: gene perturbation
Association: gene-gene perturbation associations by differential expression of gene A following perturbation of gene B
Measurement: gene expression by RNA-seq

Increased expression (212):
PRSS41 CCDC38 UBA7 LCN12 TMEM71 C1orf141 ANGPTL8 VSIR ZNF181 MYCT1 TNFSF10 CIITA ROPN1L PLCH2 LYVE1 KCNJ4 DAPP1 LRRC52 SOWAHB DEPP1 TREML1 RAB7B MYOZ2 ICAM4 DCST1
ABRA CYP4B1 KRTAP4-1 CCDC83 ERAP2 SLC10A2 CALHM5 GPAT2 ITIH2 GSTT2 RSPH1 CDK16 CCN4 EPB42 UMOD ALX4 PTTG2 LIPK RAB44 PCDHA2 PRB2 HTR3E GATA2 CBLN3 NPIPB9
TEKTL1 MYH13 TBX3 KLRF1 SLC12A3 CNTN6 RBM44 TIMD4 SLC22A10 DYNLRB2 P2RY8 MYH8 SOX18 HES7 CAPNS2 C16orf90 DNASE1L2 MAGEA8 CD1C BSND NPPB AKR7L ASB5 ASB15 RDH8
MIOX TNFRSF13B PDE6C ASIC3 ANGPTL6 GOLGA8M C16orf78 CPA3 MRPS12 DRD2 EBF3 CCDC180 ISLR REELD1 AKNAD1 C11orf16 ANKRD65 MOS CYSLTR1 RNASE10 KAZALD1 SLC32A1 SLC6A17 HAVCR1 THBD
GTF2A1L TRIM7 EFCC1 MYADML2 SERPINB4 CLEC18B SMPD1 ADRA2A ZNF831 IBSP ATP10B ZNF596 PSMG2 HK3 ZC3H11D LY96 DMRT2 OTOP1 NT5C1B LOC124903372 ADGRA1 ANXA1 FGF17 STPG3 FUT5
ACTR3C LHFPL7 SPNS3 LPAR5 ALOX5AP GLT6D1 RTN4RL1 ADAM20 CCDC187 PPP1R3G AMDHD1 CIROP CLCNKB ABCD2 GARIN1A DNAJC22 NPPA ERICH3 SMIM35 CIMAP1D KCNK4 MYF6 MINDY4B NOG NXNL1
H2AC19 CHRFAM7A FIGLA KLHDC10 PET100 CACNA1I TMIGD2 FCRL5 BCCIP TPO DTD1 HID1 METTL25B GARNL3 ROMO1 VPS26C HS6ST3 STK11 PIM1 GZMM FMNL3 IQCE MAPK8IP2 RBKS VGLL4
PIM2 FABP7 ST13 IL15 CLC ROR2 SEZ6L2 RB1 NMRK2 ARMS2 PLVAP PRDM7 C19orf25 PYROXD2 TWNK FBLIM1 CWF19L1 BCL2L1 REX1BD COA6 NDUFA1 NCKAP5 CEP104 TJP3 MYB
MRPL2 ARHGEF6 STEAP3 RNF7 NSG1 RFESD ISOC1 PWWP2B LRRC57 CYB5D1 SPART SBNO1

Decreased expression (96):
CRYZL2P-SEC16B, FAM86B2, ADGB, PLK2, LGI1, ACOT12, AVP, RNASE1, ST8SIA5, PRSS22, APCDD1, C5orf47, VDR, RIMBP2, FILIP1L, SPATS1, MYPN, ATP2B3, FAM186A, RSPH14, MSX1, HRH1, CD5, RENBP, SLC26A4,
TRIM33, ADAM29, KCNH3, WFDC8, ARL2BP, C11orf96, SYNPO, CHST5, RSPH10B, ASIP, IL1A, SLC51B, LRMDA, DNAJB6, HIGD1B, LINC02798, NBPF9, CCDC163, ZNF714, IL4R, DRC2, OPTC, BDKRB2, ANKRD7, MFN2,
MEGF9, LAMA1, SF3B4, APEX1, RCAN1, SFXN5, TCEAL9, BAIAP2L1, ATE1, LDLRAD4, MFF, DPF2, STYXL1, PAK3, LDHB, PACRG, MYLK4, ACAN, NUAK2, DUOX1, PALM2AKAP2, TIPE3, MYOCD, C1orf21, CCDC63,
FGR, PGBD4, DCP1B, FXR1, KCNIP2, PHACTR1, SPTLC3, FBXO15, MRM2, HK2, TLE1, SEPTIN10, TIGD1, MYEF2, ZNF638, PLAGL1, LRP11, ERCC6L, ADPGK, TMEM276, ELN

Gene list: CCNT1
cyclin T1. This gene encodes a member of the highly conserved cyclin C subfamily. The encoded protein tightly associates with cyclin-dependent kinase 9, and is a major subunit of positive transcription elongation factor b (p-TEFb). In humans, there are multiple forms of positive transcription elongation factor b, which may include one of several different cyclins along with cyclin-dependent kinase 9. The complex containing the encoded cyclin and cyclin-dependent kinase 9 acts as a cofactor of human immunodeficiency virus type 1 (HIV-1) Tat protein, and is both necessary and sufficient for full activation of viral transcription. This cyclin and its kinase partner are also involved in triggering transcript elongation through phosphorylation of the carboxy-terminal domain of the largest RNA polymerase II subunit. Overexpression of this gene is implicated in tumor growth. Alternative splicing results in multiple transcript variants. [provided by RefSeq, Apr 2013] (NCBI Entrez Gene Database, 904)
